# Lopinavir_SNU-1

Organism: Homo sapiens
Source: Harmonizome dataset Tahoe Therapeutics Tahoe 100M Perturbation Atlas
Set type: drug perturbation
Association: gene-drug perturbation associations by differential expression of gene following drug perturbation
Measurement: gene expression by RNA-seq

Lopinavir perturbation in SNU-1 cell line (Tahoe Therapeutics)

Increased expression (100):
- AHNAK (AHNAK nucleoprotein)
- TMSB4X (thymosin beta 4 X-linked)
- VCL (vinculin)
- PTMA (prothymosin alpha)
- TPT1 (tumor protein, translationally-controlled 1)
- SSBP2 (single stranded DNA binding protein 2)
- KDM3A (lysine demethylase 3A)
- EEF1A1 (eukaryotic translation elongation factor 1 alpha 1)
- RPL3 (ribosomal protein L3)
- SCD (stearoyl-CoA desaturase)
- ANK2 (ankyrin 2)
- CRIM1 (cysteine rich transmembrane BMP regulator 1)
- PYGB (glycogen phosphorylase B)
- RPL4 (ribosomal protein L4)
- EIF4A2 (eukaryotic translation initiation factor 4A2)
- NAMPT (nicotinamide phosphoribosyltransferase)
- HNRNPA2B1 (heterogeneous nuclear ribonucleoprotein A2/B1)
- RPL26 (ribosomal protein L26)
- SAMD4A (sterile alpha motif domain containing 4A)
- IMMP2L (inner mitochondrial membrane peptidase subunit 2)
- KMT2E (lysine methyltransferase 2E (inactive))
- ITGB1 (integrin subunit beta 1)
- ERO1A (endoplasmic reticulum oxidoreductase 1 alpha)
- ADAM10 (ADAM metallopeptidase domain 10)
- HSPA8 (heat shock protein family A (Hsp70) member 8)
- PGK1 (phosphoglycerate kinase 1)
- RPL11 (ribosomal protein L11)
- RHEB (Ras homolog, mTORC1 binding)
- CAMTA1 (calmodulin binding transcription activator 1)
- EPS8 (EGFR pathway substrate 8, signaling adaptor)
- BMP10 (bone morphogenetic protein 10)
- RPS8 (ribosomal protein S8)
- RPLP1 (ribosomal protein lateral stalk subunit P1)
- RPL31 (ribosomal protein L31)
- MKI67 (marker of proliferation Ki-67)
- ZEB1 (zinc finger E-box binding homeobox 1)
- CALM2 (calmodulin 2)
- NAP1L1 (nucleosome assembly protein 1 like 1)
- H1-4 (H1.4 linker histone, cluster member)
- RPL7A (ribosomal protein L7a)
- TOP2A (DNA topoisomerase II alpha)
- ADAM9 (ADAM metallopeptidase domain 9)
- RPSA (ribosomal protein SA)
- MYL12B (myosin light chain 12B)
- FHIT (fragile histidine triad diadenosine triphosphatase)
- GNPDA1 (glucosamine-6-phosphate deaminase 1)
- TM4SF1 (transmembrane 4 L six family member 1)
- CORO1C (coronin 1C)
- PRKDC (protein kinase, DNA-activated, catalytic subunit)
- RPL34 (ribosomal protein L34)
- RPL10A (ribosomal protein L10a)
- CTNNA1 (catenin alpha 1)
- GARS1 (glycyl-tRNA synthetase 1)
- RAD21 (RAD21 cohesin complex component)
- EIF4A1 (eukaryotic translation initiation factor 4A1)
- LOC112694756 (uncharaterized LOC112694756)
- DDX5 (DEAD-box helicase 5)
- EIF1 (eukaryotic translation initiation factor 1)
- AMOTL2 (angiomotin like 2)
- RPL12 (ribosomal protein L12)
- CDC73 (cell division cycle 73)
- ACTR3 (actin related protein 3)
- NUCKS1 (nuclear casein kinase and cyclin dependent kinase substrate 1)
- FNDC3B (fibronectin type III domain containing 3B)
- SOX6 (SRY-box transcription factor 6)
- WSB1 (WD repeat and SOCS box containing 1)
- RPL5 (ribosomal protein L5)
- SPTAN1 (spectrin alpha, non-erythrocytic 1)
- FBLN2 (fibulin 2)
- CENPF (centromere protein F)
- EBNA1BP2 (EBNA1 binding protein 2)
- FAR1 (fatty acyl-CoA reductase 1)
- ENO1 (enolase 1)
- ANKRD11 (ankyrin repeat domain 11)
- PKM (pyruvate kinase M1/2)
- MEF2A (myocyte enhancer factor 2A)
- ACSL3 (acyl-CoA synthetase long chain family member 3)
- GSK3B (glycogen synthase kinase 3 beta)
- KPNB1 (karyopherin subunit beta 1)
- GPCPD1 (glycerophosphocholine phosphodiesterase 1)
- RPL17-C18orf32 (RPL17-C18orf32 readthrough)
- NAV2 (neuron navigator 2)
- SERPINB1 (serpin family B member 1)
- RPS17 (ribosomal protein S17)
- RPS18 (ribosomal protein S18)
- TPI1 (triosephosphate isomerase 1)
- DIAPH3 (diaphanous related formin 3)
- SFTPA2 (surfactant protein A2)
- RPS2 (ribosomal protein S2)
- HNRNPA1 (heterogeneous nuclear ribonucleoprotein A1)
- CAMKMT (calmodulin-lysine N-methyltransferase)
- RPS5 (ribosomal protein S5)
- MICAL2 (microtubule associated monooxygenase, calponin and LIM domain containing 2)
- NCKAP1 (NCK associated protein 1)
- RPL35 (ribosomal protein L35)
- TCEA1 (transcription elongation factor A1)
- RPS12 (ribosomal protein S12)
- MYL6 (myosin light chain 6)
- HSP90AB1 (heat shock protein 90 alpha family class B member 1)
- EVI5 (ecotropic viral integration site 5)

Decreased expression (100):
- HSP90B1 (heat shock protein 90 beta family member 1)
- MINDY2 (MINDY lysine 48 deubiquitinase 2)
- TTC3 (tetratricopeptide repeat domain 3)
- GOLGA4 (golgin A4)
- NPAS2 (neuronal PAS domain protein 2)
- ENO2 (enolase 2)
- RBPJ (recombination signal binding protein for immunoglobulin kappa J region)
- DPYD (dihydropyrimidine dehydrogenase)
- ASCC3 (activating signal cointegrator 1 complex subunit 3)
- CITED2 (Cbp/p300 interacting transactivator with ED-rich tail 2)
- INPP4B (inositol polyphosphate-4-phosphatase type II B)
- CPED1 (cadherin like and PC-esterase domain containing 1)
- NBEA (neurobeachin)
- EGFR (epidermal growth factor receptor)
- BRD2 (bromodomain containing 2)
- HMGA1 (high mobility group AT-hook 1)
- RBMS3 (RNA binding motif single stranded interacting protein 3)
- LATS2 (large tumor suppressor kinase 2)
- RABGEF1 (RAB guanine nucleotide exchange factor 1)
- MTHFD1L (methylenetetrahydrofolate dehydrogenase (NADP+ dependent) 1 like)
- AKAP9 (A-kinase anchoring protein 9)
- ARIH1 (ariadne RBR E3 ubiquitin protein ligase 1)
- SEC31A (SEC31 homolog A, COPII component)
- RNMT (RNA guanine-7 methyltransferase)
- GFPT1 (glutamine--fructose-6-phosphate transaminase 1)
- MON2 (MON2 regulator of endosome-to-Golgi trafficking)
- DSCAM (DS cell adhesion molecule)
- SLC1A3 (solute carrier family 1 member 3)
- EXT1 (exostosin glycosyltransferase 1)
- SMYD3 (SET and MYND domain containing 3)
- CSNK1A1 (casein kinase 1 alpha 1)
- SEC24A (SEC24 homolog A, COPII component)
- SMC5 (structural maintenance of chromosomes 5)
- EFNA5 (ephrin A5)
- CCND1 (cyclin D1)
- RAB7A (RAB7A, member RAS oncogene family)
- ZNF638 (zinc finger protein 638)
- SHC1 (SHC adaptor protein 1)
- POTEF (POTE ankyrin domain family member F)
- ZFP36L1 (ZFP36 like 1 zinc finger CCCH-type)
- TAF1D (TATA-box binding protein associated factor, RNA polymerase I subunit D)
- ZCCHC7 (zinc finger CCHC-type containing 7)
- SLC38A2 (solute carrier family 38 member 2)
- PDIA3 (protein disulfide isomerase family A member 3)
- TAS2R14 (taste 2 receptor member 14)
- ZBTB20 (zinc finger and BTB domain containing 20)
- CYB5B (cytochrome b5 type B)
- CD55 (CD55 molecule (Cromer blood group))
- NBEAL1 (neurobeachin like 1)
- EIF3A (eukaryotic translation initiation factor 3 subunit A)
- P4HB (prolyl 4-hydroxylase subunit beta)
- GPATCH2L (G-patch domain containing 2 like)
- ACBD3 (acyl-CoA binding domain containing 3)
- ADNP (activity dependent neuroprotector homeobox)
- GCNT1 (glucosaminyl (N-acetyl) transferase 1)
- RTN4 (reticulon 4)
- BPTF (bromodomain PHD finger transcription factor)
- VPS13A (vacuolar protein sorting 13 homolog A)
- PDE4B (phosphodiesterase 4B)
- PARD3 (par-3 family cell polarity regulator)
- TBC1D5 (TBC1 domain family member 5)
- MTDH (metadherin)
- NOCT (nocturnin)
- AHI1 (Abelson helper integration site 1)
- TASOR2 (transcription activation suppressor family member 2)
- NFAT5 (nuclear factor of activated T cells 5)
- PHF14 (PHD finger protein 14)
- FBXO11 (F-box protein 11)
- TBK1 (TANK binding kinase 1)
- AFF4 (ALF transcription elongation factor 4)
- TEAD1 (TEA domain transcription factor 1)
- GNL3 (G protein nucleolar 3)
- ASH1L (ASH1 like histone lysine methyltransferase)
- PKN2 (protein kinase N2)
- SPTY2D1 (SPT2 chromatin protein domain containing 1)
- SUCO (SUN domain containing ossification factor)
- ASXL2 (ASXL transcriptional regulator 2)
- PPM1D (protein phosphatase, Mg2+/Mn2+ dependent 1D)
- SETD5 (SET domain containing 5)
- PHLDA1 (pleckstrin homology like domain family A member 1)
- GBE1 (1,4-alpha-glucan branching enzyme 1)
- INTS6 (integrator complex subunit 6)
- HNRNPC (heterogeneous nuclear ribonucleoprotein C)
- ANKRD17 (ankyrin repeat domain 17)
- COG6 (component of oligomeric golgi complex 6)
- FAM13A (family with sequence similarity 13 member A)
- SP100 (SP100 nuclear body protein)
- TMF1 (TATA element modulatory factor 1)
- DHFR (dihydrofolate reductase)
- CORIN (corin, serine peptidase)
- FAM193A (family with sequence similarity 193 member A)
- SLC7A11 (solute carrier family 7 member 11)
- EIF2AK2 (eukaryotic translation initiation factor 2 alpha kinase 2)
- CCDC88A (coiled-coil and HOOK domain protein 88A)
- PDS5A (PDS5 cohesin associated factor A)
- DLG1 (discs large MAGUK scaffold protein 1)
- PFN1 (profilin 1)
- NR6A1 (nuclear receptor subfamily 6 group A member 1)
- SRSF11 (serine and arginine rich splicing factor 11)
- ATM (ATM serine/threonine kinase)
